CPC005 A549 6H-trequinsin hydrochloride-10.0
Homo sapiens, Enrichr library LINCS L1000 Chem Pert

Set type: genes differentially expressed after treatment with a drug or compound
Resource: https://clue.io/

Up-regulated or higher (54):
PRAF2, ANKRD26, AFF1, HUS1, MAPKBP1, DTNA, LONRF3, MAP7D1, BAG3, ALPK1, ALDOA, MLEC, ALDH9A1, ZNF83, KCNQ2, TLR5, CCL17, TAF4, MPZL1, IGHM, ZNF821, JMJD7, FBLN2, TRPM3, DBI,
XPNPEP2, SOS2, CCL18, BEX4, ARID4B, ELAVL4, CLEC1B, RTN2, IGF1R, GRIN1, ARHGAP26, KCNA2, IPO7, ASB4, HDC, STAMBP, PTMA, CELF2, C14orf93, CERK, IPPK, HSPG2, HAVCR1, OR10J1, KCNA10,
ABCC8, CHAC1, UBR7, ATP6V0B

Down-regulated or lower (31):
CLN5 PSMC6 NOSIP CTRB2 ASGR2 NTRK2 APOC4 PARP2 UTP25 BRCA1 BRD4 BMP8A VIPAS39 CASP10 ATG3 CD58 CCL18 CAMK1G CACNB1 ARID5B AQP1 ATXN7L1 MIF GRN EHD1
DHRS2 ANKRD36BP2 AK2 AKR1C1 PSMB10 BRAP
